Nimesulide_A-172
Homo sapiens, Harmonizome dataset Tahoe Therapeutics Tahoe 100M Perturbation Atlas

Nimesulide perturbation in A-172 cell line (Tahoe Therapeutics)

Set type: drug perturbation
Association: gene-drug perturbation associations by differential expression of gene following drug perturbation
Measurement: gene expression by RNA-seq

Increased expression (100):
KCNMA1, FTH1, FNDC3B, NDRG1, FLNB, TRIO, LOXL2, DLG1, SBF2, OGA, PPIA, GBE1, MDM2, SQSTM1, BHLHE40, BNIP3L, MXI1, STC1, GOLGA4, ELL2, RHOBTB3, NAV2, GAPDH, AKT3, ZNF292,
UBC, NAMPT, ATP13A3, MEF2A, SETD5, TNFRSF10B, SOX9, C1D, ESYT2, ABCA1, HIVEP2, SFTPA2, KLF7, DSCAM, WDFY1, OPTN, EGLN1, CYLD, FBXL7, RNMT, SEPTIN9, GPC6, DPYSL2, SLC6A6, FNIP1,
ZEB1, DPYSL3, EIF4H, KMT2E, NFIX, TRPM7, ERO1A, HELZ, POLR2A, RNF24, P4HA1, AGPAT5, RNF19A, NGLY1, PRKAG2, LUC7L3, CNNM2, DCBLD2, CD109, BACE2, FBN1, WTAP, MLLT10, SLC41A2, SERPINE2,
LCOR, MBNL2, CALM2, PRKD3, SLC22A23, APBB2, DTNA, MMP12, SKIC3, MARCHF6, EPAS1, SMG1, HIP1, COG5, MIMS1, ATXN1, ADM, VPS13C, ZMIZ1, SPTBN1, SLC25A37, UBE2O, MYO9A, ARHGAP12, PIK3C2A

Decreased expression (100):
VIM, TMSB10, IGFBP3, SPARC, SERPINE1, ADAMTS6, PODXL, FN1, MAP1B, KCNQ5, S100A10, CACNA2D3, ZC3HAV1, PRSS23, LOC112694756, COL5A1, AKAP12, S100A6, HLA-B, RSAD2, NAV1, SAMD9, SUCNR1, DIRAS3, ABI3BP,
IFIT3, IFIT2, COL8A1, CALR, PLAT, CDH13, B2M, SLC38A1, PKM, RIGI, POTEF, TAGLN2, MX2, CANX, TPM4, LMNA, IFITM1, TMSB4X, TIMP2, ABL2, CD59, S100A4, LRRC17, IFITM3, LDHA,
IFI16, ASPH, MAP4K4, FSTL1, COL3A1, IFI6, SH3KBP1, ISG15, HLA-C, TUBB4B, CAVIN1, COL5A2, SORBS2, OASL, S100A11, SLC39A11, CSTB, ARPC2, IL7R, MACF1, SEMA5A, HSP90AA1, DKK1, NUCKS1, KRT81,
HSP90B1, CKAP4, PLXNA2, HSP90AB1, CUX1, EIF2AK2, ALCAM, AHNAK, MT1X, SPDL1, FLT1, CYTH3, RPS6KC1, YWHAB, SP100, RNF213, ANXA2, DGKG, DCLK2, IFIH1, RASAL2, LRRFIP1, ENO1, FEZ2, SEPTIN7
